Organism: Mus musculus
Source: Enrichr library RNA-Seq Disease Gene and Drug Signatures from GEO
Set type: genes differentially expressed between conditions of a GEO RNA-seq study
Resource: http://www.ncbi.nlm.nih.gov/geo/

Up-regulated or higher (497):
Abcc4, Abce1, Ablim1, Acsl5, Actb, Actn1, Actr2, Actr3, Adam9, Adamtsl4, ADSS, Afdn, Ahnak, Akap12, Aldoa, Ankrd1, Ankrd50, Ano1, Anp32b, Anxa2, Anxa3, Anxa4, Areg, Arf4, Arhgdia,
Arhgef1, Arpc1b, Arpc2, Atf4, Atp13a3, Atp1a1, Atp2a2, Atp5f1a, Atp5f1b, B3gnt3, Bcar3, Bnip3l, Bsg, Bst1, Bst2, Btf3, Bzw1, Cad, Calm1, Calm2, Capg, Casp3, Cast, Cav2, Cavin2,
Cbx5, Ccnd1, Ccnd2, Ccng1, Cct2, Cct3, Cct4, Cct5, Cct7, Cct8, Cd2ap, Cd44, Cd55, Cd9, Cdc42, Cdk4, Cdv3, Cers2, Cfl1, Cldn6, Clic1, Cnbd2, Cnbp, Col18a1, Cpe,
Csf3, Csnk1a1, Ctla2a, Ctnna1, Ctsl, Cxcl1, Cystm1, Dazap2, Ddb1, Ddx21, Ddx3x, Ddx5, Dhrs1, Dhx15, Dhx9, Eaf1, Ecm1, Eef1a1, Eef1b2, Eef1g, Eef2, Egln3, Ehd4, Ei24, Eif2s1,
Eif2s2, Eif2s3x, Eif3a, Eif3b, Eif3d, Eif3h, Eif4a1, Eif4b, Eif4g1, Eif4g2, Eif4h, Eif5, Eif5a, Eif6, Emp1, Eno1b, Epcam, Epha2, Erbin, Ergic1, Ero1a, Etf1, Ewsr1, Ezr, F2r,
F2rl1, Fam107b, Fam120a, Fam177a, Fbxl5, Fgfr4, Fkbp1a, Fus, G3bp1, Galnt1, Gapdh, Gars1, Gcnt3, Ghitm, Gja1, Glrx3, Gls, Gm10123, Gm10275, Atp6-ps, Uba52rt, Gm12191, Gm13394, Gm13841, Gm15459,
Gm15500, GM15662, Ahcyl, Gm5641, Gm7336, Gm7536, Gm8210, Gm8730, Gm9625, Gm9843, Gng12, Golm1, Gprc5a, Gprc5b, Gsr, Gsta4, Gstp1, H2az1, Hdgf, Hif1a, Hilpda, Hmga1, Hmga1b, Hmga2, Hmgb1,
Hmgb2, Hnrnpa1, Hnrnpa2b1, Hnrnpab, Hnrnpf, Hnrnpk, Hnrnpl, Hnrnpu, Hprt1, Hsp90aa1, Hsp90ab1, Hspa4, Hspa9, Hspd1, Iars1, Idi1, Ier3, Igfbp3, Igfbp4, Impdh2, Ipo5, Ipo7, Itga2, Itga3, Itga6,
Itgb1, Itgb4, Itpripl2, Itsn2, Jam2, Khdrbs1, Klf6, Knop1, Kpnb1, Krt18, Krt23, Krt7, Krt8, Lamc2, Lars2, Lasp1, Ldha, Lgals3, Litaf, Lmo7, Lpgat1, Lrrc59, Lrrfip1, Ltf, Macf1,
Mapk1ip1l, Mapk6, Mat2a, Matr3, Mboat1, Mcm2, Mcm3, Mcm6, Mcm7, Mdh2, Mdm2, Me3, Mif, Miga1, Mprip, Mpzl2, Mrfap1, Msln, Msmo1, Msn, mt-Atp6, mt-Atp8, mt-Co1, mt-Co2, mt-Co3,
mt-Cytb, mt-Nd1, mt-Nd2, mt-Nd3, mt-Nd4, mt-Nd5, mt-Nd6, Mt1, Mtmr10, Mtpn, Mybbp1a, Myc, Myo1b, Myo1c, Myo1d, Myrip, Naca, Nars1, Ncoa4, Nedd4, Nfe2l2, Nme2, Nono, Nop56, Npm1,
Ca2, Nucleolin, Odc1, Pa2g4, Pabpc1, Pabpc4, Pcbp1, Pcbp2, Pcna, Pfkl, Pfn1, Pgam1, Pgk1, Pgm2, Phb2, Phgdh, Phldb2, Gpi1, Pim3, Pkm, Plac8, Plat, Plau, Plin2, Plk2,
Plscr1, Pmaip1, Ppia, Prdx1, Prelid1, Procr, Proser2, Prss22, Psmd2, Ptbp1, Ptma, Ptp4a2, Ptpn13, Pttg1ip, Rac1, Rack1, Rad21, Rad23b, Ran, Ranbp1, Rars1, Rbm3, Rbms1, Rcc2, Rdh10,
Rgs12, Rgs16, Rhoa, Rpl10-ps3, Rpl10a, Rpl11, Rpl13, Rpl13a, Rpl14, Rpl14-ps1, Rpl15, Rpl15-ps3, Rpl17, Rpl18, Rpl18a, Rpl19, Rpl21, Rpl22, Rpl23, Rpl23a, Rpl24, Rpl26, Rpl27-ps3, Rpl27a, Rpl3,
Rpl31, Rpl32, Rpl34, Rpl35, Rpl35a, Rpl36, Rpl36a, Rpl37, Rpl37a, Rpl38, Rpl39, Rpl4, Rpl41, Rpl6, Rpl7, Rpl7a, Rpl8, Rpl9, Rplp1, Rplp2, Rps10, Rps11, Rps12, Rps12-ps3, Rps13,
Rps14, Rps15, Rps15a, Rps16, Rps17, Rps18, Rps19, Rps2-ps10, Rps20, Rps21, Rps23, Rps23-ps1, Rps24, Rps25, Rps26, Rps27, Rps27a, Rps27l, Rps28, Rps29, Rps3, Rps3a1, Rps4x, Rps5, Rps6,
Rps6-ps4, Rps7, Rps8, Rps9, Rpsa, Rpsa-ps10, Rrm1, Rrm2, Rsl1d1, S100a10, S100a11, S100a6, Sars1, Sdc1, Sdcbp2, Sema3c, Sema3e, Serbp1, Serpinb6a, Serpine2, Set, Sf3b3, Sgms2, Sh3bgrl3, Shc1,
Slc25a3, Slc25a4, Slc25a5, Slc38a1, Slc4a11, Slc7a1, Slk, Slpi, Smad3, Smurf1, Snx5, Spns2, Sprr1a, Srp54b, Srp72, Srsf2, Srsf3, Srsf5, Ssr3, Ssrp1, Steap2, Strap, Tagln2, Tcp1, Tfdp1,
Tgfbr2, Tgm1, Thrap3, Tinagl1, Tjp1, Tjp2, Tmbim1, Tmed2, Tmpo, Tmsb10, Tnfrsf10b, Tnks2, Tnpo2, Tns4, Tomm20, Tomm70a, Top2a, Topbp1, Trp53, Tpd52, Tpi1, Tpm3, Tpt1, Tpt1-ps3, Trim28,
Tspan8, Tuba1b, Tuba1c, Tubb5, Tubb4b, Tubb6, Tulp4, Ubl3, Uck2, Vars1, Vdac2, Vps35, Wfdc2, Wnk1, Xrn2, Xtbd1, Ybx1, Ybx3, Ywhae, Ywhag, Ywhah, Ywhaz

Down-regulated or lower (499):
Abracl, Acadl, Acta2, Actg1, Actg2, Adam15, Adam19, Adcy6, Adcyap1r1, Adgrg1, Aebp1, Agrn, Ahr, Ak1, Akr1b1, Amotl2, Angptl2, Anxa1, Anxa5, Anxa6, Ap2m1, Aplp1, Aplp2, App, Arhgef17,
Arrdc4, Ass1, Atf5, Atp1b1, Atp6ap1, Atp6v0c, Bace1, Bcam, Bcl9l, Bex3, Bgn, Bicc1, Bmp1, C3, Calcoco1, Cald1, Calr, Camk2b, Camk2n1, Ca9, Card10, Ccdc3, Ccdc88c, Ccl11, Ccl7,
Ccn1, Ccn2, Cd14, Cd151, Cd24a, Cdc42bpg, Cdh11, Cdh6, Cebpb, Celsr1, Cfb, Chd3, Chp1, Chst11, Ckap4, Ckb, Cldn2, Clu, Cnn1, Cnn2, Cnn3, Col11a1, Col12a1, Col1a1, Col1a2,
Col3a1, Col4a1, Col4a2, Col4a5, Col5a1, Col5a2, Col5a3, Col7a1, Colgalt1, Comt, Copa, Cotl1, Cp, Cpd, Creb3l1, Creb3l2, Crip2, Crispld2, Crlf1, Csf1, Csrp1, Ctnnb1, Ctsb, Ctsd, Cux1,
Cxcl14, Cxcl5, Cyb5r3, Cyba, Dbn1, Dcn, Ddr1, Ddr2, Degs1, Dennd2b, Des, Dio2, Dkk3, Dnaja1, Dop1b, Dpysl3, Dram1, Dsp, Dstn, Dusp16, Dync1h1, Dynll2, Ece1, Efemp2, Ehd2,
Ehf, Eif2ak3, Eif4g3, Emp2, Enah, Endod1, Eno1, Ephx1, Erdr1x, Ereg, Ext1, Ext2, Fads3, Fat1, Fblim1, Fbln5, Fbn1, Fgd3, Fgf2, Fgfr1, Fkbp10, Flna, Flnb, Flnc, Flrt2,
Fmo2, Fn1, Fndc3b, Fosl2, Foxj1, Foxq1, Frzb, Fstl1, Fth1, Ftl1, Furin, Fzd1, Galnt3, Gas6, Gclc, Glg1, Glis3, Gm10359, Gm12671, Gm15280, Gm28661, Gm6311, Rps7-ps3, Gnptab, Gns,
Golga4, Golgb1, Gpc1, Gprc5c, Gpx2, Gpx3, Grem1, Grn, Gsta3, Gzme, H1f2, H6pd, Hcfc1r1, Hdlbp, Heca, Heg1, Helz2, Hhex, Hipk2, H13, Hpn, Hsp90b1, Hspa1a, Hspa1b, Hspa5,
Hspa8, Hspb1, Hspb8, Hspg2, Hsph1, Htra1, Huwe1, Hyou1, Icam1, Idh2, Iffo2, Ifi27, Ifitm3, Ifngr2, Igf2r, Igfbp5, Igfbp7, Il11, Il1r1, Il1rn, Il1rl1, Il4ra, Il6st, Inhba, Iqgap1,
Irf2bpl, Iscu, Itga5, Itgb5, Itgb6, Itm2c, Jund, Kif1a, Kif1b, Kif1c, Kifc3, Klhdc7a, Lama4, Lama5, Lamb2, Lamc1, Lamp1, Lamp2, Lbp, Lcn2, Ldhb, Leng8, Lgals1, Lgals3bp, LHFP,
Lif, Lox, Loxl1, Loxl2, Lpp, Lrp1, Lrpap1, Lrrc32, Ltbp2, Ltbp3, Lurap1l, Ly6c1, Ly6e, Ly6a, Lynx1, M6pr, Maged1, Mal2, Map1lc3b, Map2, Marcks, Mbd1, Mbnl2, Mcam, Mcfd2,
Mdh1, Me1, Mfge8, Mgst1, Mmd, Mmp14, Mmp2, Mmp7, Mrc2, Mtch1, Muc1, Mxd4, Myadm, Myh11, Myh14, Myh9, Myl12b, Myl6, Myl9, Mylk, Nap1l1, Nbea, Ncam1, Ncor2, Ndst1,
Nectin2, Niban1, Niban2, Nid1, Nisch, Notch2, Npc2, Nrcam, Nuak2, Nucb1, Nucb2, Nupr1, Os9, Osmr, Oxct1, P4ha2, P4hb, Pak3, Palld, Pakap, Parm1, Pbx1, Pbxip1, Pcsk9, Pde4b,
Pdgfb, Pdgfc, Pdgfrb, Pdia3, Pdia6, Pdlim5, Pdlim7, Pdpn, Pea15a, Peg3, Pi15, Picalm, Pik3ap1, Pik3c2a, Pink1, Pkd1, Pkd2, Pla1a, Pld3, Plet1, Plod3, Plxnb1, Pmepa1, Postn, Ppl,
Prdx6, Prom1, Prrg3, Prss23, Psap, Psme4, Ptges2, Ptgs2, Ptms, Ptprj, Ptprn, Pxdn, Pygb, Ramp3, Rbms3, Rbp1, Rcn1, Rcn3, Rhoc, Rhou, Rigi, Rnf149, Rnf213, RP24-560O24, Rpl10,
Rpl29, Rplp0, Rps2, Rrbp1, Rsrp1, Rusc2, Saraf, Sat1, Scara3, Scd1, Scd2, Scnn1a, Scp2, Sdc3, Sec24d, Selenow, Sema7a, Serinc3, Serpine1, Serpinf1, Serpinh1, Sesn3, Sestd1, Sftpd, Sh3kbp1,
Sh3pxd2a, Shisa5, Shroom3, Sidt2, Ski, Slc35g1, Slc37a3, Slc38a10, Slc39a4, Slc44a2, Slc5a1, Slc6a6, Slc6a8, Slco3a1, Slfn2, Slit3, Smarca4, Smpd1, Snn, Sod2, Sod3, Sorbs2, Sort1, Sparc, Sphk1,
Spp1, Sprr2a2, Sprr2a3, Sptan1, Sptbn1, Sptbn2, Ssbp3, Star, Stat1, Stat3, Stbd1, Steap4, Sulf1, Surf4, Susd6, Synpo, Tagln, Taldo1, Tapbp, Tceal9, Tgfbr1, Tgm2, Thbd, Thbs1, Thbs2,
Timp1, Timp2, Timp3, Tjp3, Tln1, Tmem132a, Tmem176a, Tmem176b, Tmem45a, Tmem50b, Tmem72, Tmprss2, Tmsb4x, Tnc, Tnfaip2, Tnrc18, Tns1, Tns3, Tpm1, Tpm2, Trf, Trim56, Trp53inp2, Tsc22d1, Tspan3,
Txndc5, Ubb, Ubr4, Uchl1, Ugt1a7c, Unc5b, Vasn, Vat1, Vav2, Vcl, Vegfa, Vgf, Vgll3, Vmn1r-ps128, Vnn1, Vwa5a, Wdr1, Wls, Wwc1, Xbp1, Zbtb38, Zmiz1, Zwint, Zyx

Gene set: Kras(G12D) Duct cell Mutation GSE65315
Study: GSE65315
